Organism: Homo sapiens
Source: Harmonizome dataset LINCS L1000 CMAP Signatures of Differentially Expressed Genes for Small Molecules
Set type: small molecule perturbation
Association: gene-small molecule associations by differential expression of gene following small molecule perturbation
Measurement: gene expression by L1000 assay

Increased expression (55):
- 1060P11.3
- ADAMDEC1 (ADAM like decysin 1)
- ADAMTS1 (ADAM metallopeptidase with thrombospondin type 1 motif 1)
- ADIRF (adipogenesis regulatory factor)
- AKAP9 (A-kinase anchoring protein 9)
- ANK3 (ankyrin 3)
- ARID5B (AT-rich interaction domain 5B)
- ATP9A (ATPase phospholipid transporting 9A)
- CCN2 (cellular communication network factor 2)
- CD55 (CD55 molecule (Cromer blood group))
- CD59 (CD59 molecule (CD59 blood group))
- CRIM1 (cysteine rich transmembrane BMP regulator 1)
- CST3 (cystatin C)
- DEPTOR (DEP domain containing MTOR interacting protein)
- DUSP1 (dual specificity phosphatase 1)
- EFNA1 (ephrin A1)
- EMP1 (epithelial membrane protein 1)
- ETV1 (ETS variant transcription factor 1)
- F2RL1 (F2R like trypsin receptor 1)
- FAM30A (family with sequence similarity 30 member A)
- FBN1 (fibrillin 1)
- FBN2 (fibrillin 2)
- FGF13 (fibroblast growth factor 13)
- FOXO4 (forkhead box O4)
- GATA2 (GATA binding protein 2)
- GLRX (glutaredoxin)
- GLUD1 (glutamate dehydrogenase 1)
- GLUL (glutamate-ammonia ligase)
- GREM1 (gremlin 1, DAN family BMP antagonist)
- ITGAV (integrin subunit alpha V)
- KLF9 (KLF transcription factor 9)
- MAN1A1 (mannosidase alpha class 1A member 1)
- MAPKAPK5 (MAPK activated protein kinase 5)
- MXRA7 (matrix remodeling associated 7)
- MYB (MYB proto-oncogene, transcription factor)
- MYO5C (myosin VC)
- MYO6 (myosin VI)
- P4HTM (prolyl 4-hydroxylase, transmembrane)
- PDGFRA (platelet derived growth factor receptor alpha)
- POSTN (periostin)
- PSD3 (pleckstrin and Sec7 domain containing 3)
- SELENOP (selenoprotein P)
- SEMA3C (semaphorin 3C)
- SH3YL1 (SH3 and SYLF domain containing 1)
- SLC1A1 (solute carrier family 1 member 1)
- SLC7A11 (solute carrier family 7 member 11)
- ST6GALNAC2 (ST6 N-acetylgalactosaminide alpha-2,6-sialyltransferase 2)
- STK26 (serine/threonine kinase 26)
- SULF1 (sulfatase 1)
- SYNGR3 (synaptogyrin 3)
- TM4SF1 (transmembrane 4 L six family member 1)
- TNFRSF11B (TNF receptor superfamily member 11b)
- TSC22D1 (TSC22 domain family member 1)
- VCAN (versican)
- YPEL5 (yippee like 5)

Decreased expression (27):
- ZFP36L1 (ZFP36 like 1 zinc finger CCCH-type)
- TYMS (thymidylate synthetase)
- CCND2 (cyclin D2)
- ZDHHC6 (zDHHC palmitoyltransferase 6)
- HOXB7 (homeobox B7)
- AK4 (adenylate kinase 4)
- SRSF6 (serine and arginine rich splicing factor 6)
- FABP7 (fatty acid binding protein 7)
- DDIT4 (DNA damage inducible transcript 4)
- EIF5A (eukaryotic translation initiation factor 5A)
- DTL (denticleless E3 ubiquitin protein ligase adapter)
- UBE2C (ubiquitin conjugating enzyme E2 C)
- PLOD2 (procollagen-lysine,2-oxoglutarate 5-dioxygenase 2)
- CLTB (clathrin light chain B)
- CD24 (CD24 molecule)
- BNIP3 (BCL2 interacting protein 3)
- FOXM1 (forkhead box M1)
- ZWINT (ZW10 interacting kinetochore protein)
- SNAP25 (synaptosome associated protein 25)
- GINS1 (GINS complex subunit 1)
- MLLT11 (MLLT11 transcription factor 7 cofactor)
- SLC16A3 (solute carrier family 16 member 3)
- CXCL12 (C-X-C motif chemokine ligand 12)
- BRD4 (bromodomain containing 4)
- TDO2 (tryptophan 2,3-dioxygenase)
- GGCT (gamma-glutamylcyclotransferase)
- SPINK1 (serine peptidase inhibitor Kazal type 1)

Gene list: BRD-A18328003_GDC-0980_HS578T_24_h_0.04_um
